Organism: Homo sapiens
Source: Enrichr library LINCS L1000 Chem Pert Consensus Sigs
Set type: genes differentially expressed after treatment with a drug or compound
Resource: https://maayanlab.cloud/sigcom-lincs/#/Download

Up-regulated or higher (245):
IL6ST, ACTG2, RPP40, NPM1, RBL2, SPON1, CDCA4, NR2F6, CETN2, PAEP, CLDN1, PRPSAP1, ANO1, CALD1, TSPAN13, ADIRF, KIF14, STK10, CD79B, TIA1, SPINK4, AXL, PSMB9, TAGLN2, PURA,
S100B, ASTN2, ARG1, MCAM, NME7, COL9A3, IFI16, RANBP1, FERMT2, POP5, PFKFB3, CRELD2, GPRC5B, AUTS2, MRPS7, TAF9B, RBPMS, FCGBP, PEMT, TCFL5, SRSF1, ZEB1, L1TD1, FDXR, GBP2,
PPT1, RPA3, MARCKSL1, PIGF, NACC2, ETNPPL, CTSK, ACKR3, AHI1, HELLS, ADD3, CDCA3, PTPRZ1, COG2, MUC16, TMEM14A, NEBL, KCNMA1, MT1F, EPN2, NPL, BCL2A1, ZNF586, CXCL13, HCLS1,
CD83, BDH1, RHOH, CRK, GTSE1, GAS1, RARRES1, SYNM, EIF3I, EIF5, KLF9, STXBP2, PTGDS, TBX3, SDF2L1, C3AR1, CREB3, TGFBR2, LXN, GATA3, ITGB3BP, ANXA3, SIK1, MAP7, ZBTB38,
BIK, SLC12A2, HMMR, SCGB2A2, NUDT6, SAMD4A, LYPLA1, IFRD2, DPYSL3, CD9, ARHGDIB, CXADR, AZGP1, TNS3, DNMT3B, LRIG1, OAT, PRKACB, BPHL, FTO, GYG1, TFAP2C, U2AF1, GRB2, MAP3K5,
TIPRL, ITM2A, MMP10, RNF14, TREM1, TYRP1, TLR4, SOX10, SIGMAR1, MT1M, FABP5, SNRNP25, PLGRKT, DCUN1D4, SRM, MID1, BCHE, PSMB8, TCN1, FUT9, OAZ3, TNFSF10, MCUR1, PRPS1, ITPKB,
ADAM28, SNRPB, IKBKE, PLPBP, KCNN2, GCAT, OMG, GPM6B, IFT74, INPP5A, CLU, CLN5, ASPH, CHMP4A, SLC25A37, MKNK1, TOB1, PLK1, BBOF1, MNAT1, SRPX, NFIB, KRT7, SCARB2, VNN1,
PDE8B, SLC2A5, MMD, NUP85, TMEM50B, HPGDS, NSL1, FXYD5, PDE4B, TIMP4, PNPO, SCRG1, CBR3, NAT1, RIN2, TIPIN, UTP14A, CEP57, ID4, CENPX, EIF4A3, PDLIM4, CILP, GFAP, PMP2,
B4GAT1, CXCL6, ME2, ZDHHC6, MSLN, ACP6, HSP90AA1, CDC42EP4, MRPL58, CDC45, STUB1, PTPRN2, SDS, PLP1, LOXL2, DMD, CD320, TK1, ASCC3, CDKN2C, GAL, MT1X, PLPP2, UBE2G2, ADA,
RGCC, SYNGR2, LRRC59, WFDC1, PMP22, PIP, SORBS1, CANT1, MTHFD1, SELL, GINS2, SPARC, SAMHD1, FAM107A, CNN1, TXNIP, FKBP14, HMGCS2, BASP1, CHMP7

Down-regulated or lower (246):
ARL5A, PTPRO, LGR5, FABP4, HGD, MAOA, LAMP3, RNF167, SOAT1, MSMO1, AOC1, CRABP1, SNRNP200, ID1, EIF5B, FABP7, MAN2A1, FXYD2, SREBF2, AHCYL2, CTSA, LAD1, ELP1, MGLL, CDKN1A,
CD55, LGALS2, FAM168B, ADM, GALNT12, MICU2, PSMD2, JUP, TP53I11, TMEM176A, IGFBP5, SMAD7, SECISBP2L, FGG, AKR1C3, CDH1, HMOX1, RTN1, NOTCH3, TMSB15A, RGS5, HSD17B11, ACSL3, TSPAN8, CLTB,
SULT1C2, CEACAM5, CYP27B1, LRRFIP1, CALB1, PDGFC, SCD, CCL20, PLEKHB2, NPEPL1, CEMIP, GAS2, TFPI, TSC22D2, CALCOCO1, SLC75A1, AKR1C1, NEFM, SATB2, KDM7A, GPRC5A, ADO, TMEM176B, SRC, DEFB1,
ANKRD11, IGFBP2, MUC13, CA12, KBTBD11, SC5D, XK, FKBP1B, NEO1, NEDD4L, SERPINA1, MAZ, MMADHC, SERPINB2, AHNAK, KRT16, SLC47A1, PBX2, ACVR1B, AKR1C2, SLC7A8, KRT6A, CA2, PDZK1IP1, CTDNEP1,
F13A1, SCNN1B, CEACAM7, ZBTB7A, SST, SLC7A1, DNAJB1, DMXL2, SEMA3C, ARAP2, SPRR1B, RHCG, CELSR2, RPS4Y1, LAPTM4B, FXYD3, STC2, PRSS8, SHOX2, VLDLR, PAK1, TNNC1, FBXW7, GDF15, PDLIM5,
AOX1, DHCR24, NMU, PRAME, SMAGP, GLS, KYNU, SLC4A4, ITGA4, NDRG1, PLA1A, CASP10, TSG101, CNPPD1, TXNDC9, LBP, JUND, BRD4, ASAP2, NPIPB3, TKT, TTC39A, STK39, PLCB1, HERPUD1,
PPP2R3A, UBR4, PTGER3, UNC50, MALL, STC1, GRB14, AKR1B10, COXFA4L2, NR2F2, SQLE, TXN, CDH16, HOXC6, LRPPRC, NFATC3, ZEB2, PDE8A, GDPD3, POLR1D, CES2, FGB, ETV5, GSE1, TMEM131,
EGR2, ADGRL2, RNF6, ASNS, CRYBG1, SP2, COCH, VPS37C, AQP3, RETREG1, CPM, GABARAPL1, RAB38, MGP, SPINT1, NUPR1, JAG1, TRIB3, SLC6A14, LRP12, AGRN, CTSV, FMOD, IGF2BP3, SRRM2,
NRP1, VEGFA, FGL2, HMGCS1, CLIC5, CXCL14, TP53I3, G6PD, CAMK2N1, PTGS2, ELAVL3, SPINK1, PTPN3, CCL22, CD209, TGFA, ANK2, CLIC3, UMOD, GCNT3, KIFAP3, ARID1A, ADGRF5, CSTA, SLC3A1,
AKAP12, KIAA0232, GOLGA8H, IPO13, TGOLN2, FGF9, AFF1, CALCA, FSD1, PICALM, FOXD1, FRZB, CYP1B1, FBXL12, SALL1, SPINK5, MINK1, KDM5D, S100A7, TIPARP, RASGRP1

Set: Biochanin-A
